Trans-Platinum(II)Diammine Dichloride-0.5 mg/kg in Saline-Rat-Kidney-28d
Rattus norvegicus, Enrichr library DrugMatrix

Set type: genes differentially expressed in rat or human cells and tissues after a compound
Resource: https://ntp.niehs.nih.gov/drugmatrix/

Up-regulated or higher (257):
Bkgd, Erlin1, Rere, Atrnl1, Dnajb3, Rnls, Slc25a25, Yipf5, Txn1, Scp2, Ivns1abp, Bdh2, Gstt3, Osbpl9, Sub1, S100a16, Tmem126a, Ubr7, Stt3b, Grhpr, Ndufaf8, Palm2akap2, Rassf5, Mdh1, Tst,
Xpo7, Fbxw5, Coprs, Kifap3, Larp4b, Gatm, C13h1orf115, Cib1, Timm23, Inmt, Spats2, RGD1565889, Ak2, Fh, Retsat, Btbd1, Ap2m1, Uba2, Tsen34, Ubqln1, Pgam1, Ddx1, Mpc1, C18h18orf32, Zfand6,
F3, Canx, Sar1b, Gnb1, Acsl3, Decr1, Mrpl28, Echdc2, Rnf128, Coa5, Wdr1, Gclc, Nit1, Stmp1, Pacc1, Adh1c, Ndufa5, Pah, Maob, Itprid2, Lrp2, Med20, Wwc2, Tmem204, Sft2d2,
Ctsh, Slc13a2, Prxl2b, Snrpel1, Dock8, Mrfap1, Bzw1, Kiaa1191, Cltrn, Bhlhe41, Umod, Tmed2, Gipc2, Adi1, Aldh6a1, Glyatl2, Marchf6, Rraga, Slc35b3, RGD1564906, Tpm4, Ren, Lamp1, Prkab1, Itpa,
Thada, Snx5, Slc2a5, Slc22a18, Ciapin1, Vps29, Cbr4, S100a4, Acly, Cul3, Kmo, Zfp180, Ethe1, Bpnt1, Bri3, Gpm6a, Cyp2e1, Cdc50a, Rps3a, Lhpp, Acta2, Hmgn1, Trappc2, Pxmp4, Scoc,
Mat2b, Sult1c2a, Rnf7, Mpp1, Mgat4b, Gal, Smim14, Fmo3, Get4, Hacl1, Hprt1, Upb1, Gucy1b2, Ndufa3, Krt7, Pyroxd2, Rps11, Gsta3, Akr7a3, Gsta2, Btf3, Scnm1, Tspan3, Pfas, Akr1b1,
Hnrnpk, Slco4a1, C1qbp, Fundc1, Msrb1, Arhgef18, Slc40a1, Ddc, Cnot10, Mrpl10, Fxyd2, Phlda1, Lrpap1, Ankrd37, Galnt11, Acsl4, Rhoc, Rangrf, Ccng1, Rfng, Acadvl, Plekhb2, Timm17a, Lama1, Mob4,
Mrpl16, LOC100125365, Cox7a2l, Mrpl17, Xylb, Elovl1, Ube2z, Esd, Osgin1, Mrps30, Fam3a, Uso1, Tmed7, Fmo1, RT1-Da, Cstb, Fbxo9, Sec31a, Ephx1, Nfe2l2, Shb, Tmem205, Pttg1ip, Rpl23, Acss2,
Spns1, Rps20, Clp1, Pecr, Gstp1, Emc2, Slc25a45, Cisd1, Calb1, Rnf166, Hao2, Odc1, Selp, Chpt1, Psma4, Tubb4b, Cmbl, Dync1li2, Srp72, Zfx, Orc4, Arl2bp, Pitpnb, Pmpca, Ttyh3,
Cubn, Psmd6, Sypl1, Dusp3, Shank3, Psmd2, Ppp1cc, Sdhd, Slc25a10, Hsd17b1, Ldhb, Churc1, UGT1A6, Kgd4, Nudt7, Slc16a1, Zwint, Ak4, Fnbp4, Ncbp1, Trappc6a, Nes, Avpi1, Epcam, Uqcrc2,
Atp6ap2, Nme2, Rps8, Lypla2, Ugdh, Dnpep, Sirt7

Down-regulated or lower (343):
Fbxo7, Ndufs7, Hnrnpm, Atp5mc3, Rnaset2, Anpep, Ndufb10, Hnmt, Selenop, Ndrg1, Btg2, Macroh2a1, Thnsl2, Taldo1, Tmem14c, Hspa8, Acsm2, Aspg, Oplah, Ppp1cb, Trim28, Echs1, Egf, Spp1, Ctdsp1,
Hpn, Atp5mc1, Cx3cl1, Pawr, Popdc2, Glul, Cmc1, Nupr1, Pnp, Calm3, Nlgn2, Rbm10, Khk, Akt1, Pnrc1, Bmal1, Rps15, Ube2b, Col4a5, LOC690109, Psme4, S100a1, Anxa5, Ywhah, Tns1,
Eif4g2, Btbd2, Wsb2, Ddx6, Nedd4l, Atp5f1a, Ubr5, Hexa, Cs, Slc3a1, Nudt4, Tmem252, Tor1aip1, Sgta, Ces1c, Arrb2, Ltbp4, Cryab, Irf2bpl, Tmem256, Ca2, Atp5pb, Herpud1, Ephx2, Acox1,
Csde1, Myh9, Zeb1, Psma5, Slc45a3, Tsc22d3, Dock9, Urod, Usf2, Col18a1, Atp1b1, Slc39a8, Sdcbp, Fmc1, Tpp1, Abcc4, Bckdhb, Tpt1, Snx3, Tfam, Med24, Espn, Ppp3ca, Rdh16, Rpl10a,
Igfbp3, Furin, Nek7, Slco1a1, Mkln1, Itm2c, Minpp1, LOC120101643, Ccdc12, Hk1, Tmlhe, C13h1orf116, Abhd14a, Idh3g, Cdhr5, Acy1, Crem, Fth1, Mtmr10, Proc, Rnh1, Anapc2, Csrp1, Atp5f1d, Slc25a4,
Dusp7, Clcn1, Dcxr, Ica1, Tpcn1, Cox7b, Ldhal1, Smad5, Slc22a12, Npm1, Sult1a1, Cd74, Apcs, Hadhb, Spp2, Top1, Papss2, Cxxc5, Atp2b1, Cldn7, Use1, Mccc1, Nat8f3, Glod5, Hnrnpf,
Mgp, Sparc, Clpx, Diaph1, Rpsa, Psmb7, Nsa2, Hspa5, Acaa1b, Cotl1, Slc19a1, Rhoa, Vdac2, Npc2, Nit2, Slco1a8, Rap1gap, Rin2, Slc4a4, Tspan8, Dennd5a, Cyb5b, Smpd1, Cndp1, Sert1,
Srrm2, Tmem254, Folr1, Hp1bp3, Wbp1l, Prdx2, Nherf1, Tcea3, Ncoa1, Ppp1r1b, Zfp541, Creg1, Stx18, G6pc1, Ggh, Dpp4, Tsc22d4, Mgat3, Slc38a2, Emc10, Srsf5, Tsc22d1, Rab29, Prph, Nr1h4,
Ppfia4, Rpl10, Zfp36l1, Glmp, Comt, H1f0, Pias2, Isyna1, Cpt1b, Pck1, Psat1, Adam15, Chkb, Hmga2, Luc7l2, Pcca, Aifm1, Vapb, Nptxr, Rps6, Jup, Manba, Mgst1, Tff3, Ints14,
Dapk1, Pth2r, Plpp3, Nlrp6, Inhbe, Tceal9, Papss1, Rab11a, Clk4, Apoe, Gprc5c, Mgll, Serping1, Rack1, Plau, Kank1, Adora3, Stmn1, Aldh3a2, Txnip, Pgk1, Acaa2, Pts, Slc37a4, Bckdk,
Papola, Gadd45a, Ipmk, Ndufb5, Bag3, Stat3, Tyrobp, Acadm, Atp5po, Pnpla2, Gc, Tmem50b, Usp2, Pabir1, Enpep, Ahcy, Pdcd7, Msmo1, Tcp1, Rpl39, Niban2, Cp, Ubr4, Nop53, Nnt,
RGD1561181, Pdia4, Slc6a8, Haao, Ddi2, Grem1, Sdhb, Pccb, Uap1l1, Kcna2, Etnk1, Epb41l5, Phpt1, Pdzk1ip1, Pcmtd2, Cox5a, Slc6a18, Kdelr1, Ugp2, Slc25a30, C1qc, Slc52a2, Atp5mc2, Rcor1, Avpr2,
Alcam, Ndufv2, Stau1, Cops4, Ibsp, Tbce, Slc25a3, Uqcrh, Sostdc1, Hipk1, Id3, Defb1, Ctss, Gda, Cela1, Nedd8, Hspbap1, Dhrs11, Prkcz, Selenbp1, Rmnd5a, Aadat, Ddit4l, Dao, Lad1,
Slc22a2, Mllt6, Tprg1l, Kifc1, Psmb10, Lyz2, Inpp5f, Pdk4, Fahd1, Tsku, Tln1, Lgals3bp, Eif4a1, Serp1, Ctbp1, Rbbp7, Rab17, Scrn2
